# CAG Length-Dependent Genes In iSPNs Of HD Mice Genes Down-Regulated In PMID32681824

Organism: Homo sapiens
Source: Enrichr library HDSigDB Human 2021
Set type: gene signatures collected for Huntington's disease research
Resource: https://www.hdinhd.org/

Genes (725):
ABAT, ABHD8, ABI1, ABI3BP, ABLIM2, ACTN1, ACTN2, ACTR8, ACVR1C, ACVRL1, ACY1, ADAR, ADCY5, ADD1, ADD2, ADORA2A, AFF3, AGAP2, AGAP3, AGFG2, AGO4, AHCYL1, AKAP9, AKT2, ALKBH7,
AMPD2, ANAPC16, ANAPC2, ANKK1, ANKRD13A, ANKRD35, ANKRD63, ANKS1B, ANO3, AP1S1, AP2A2, ARAF, AREL1, ARHGAP20, ARHGDIA, ARHGEF4, ARHGEF9, ARL15, ARL3, ARPC1A, ARPC2, ARPP19, ARPP21, ARRB1, ASPHD2,
ATF6, ATG13, ATP2A2, ATP2B1, ATP2B2, ATP5MG, ATP5MGL, ATP6V1F, ATXN1, B3GNT2, BAG5, BAG6, BAIAP2, BAP1, BCL11B, BCR, BLVRB, BNIPL, BRK1, BRMS1, BTRC, C2CD2L, C2CD5, CA11, CACNA1E,
CACNA1I, CACNA2D3, CACNB1, CACNB2, CACNG3, CALB1, CALM1, CALM2, CALM3, CALN1, CALY, CAMK2B, CAMK4, CAMKK2, CAMKV, CAP1, CAP2, CAPRIN1, CARM1, CBFA2T2, CBR3, CCDC12, CCDC28B, CCDC92B, CCM2,
CCNG2, CCT7, CD4, CDC37, CDCP1, CDH13, CDK5R2, CDKL5, CEBPA, CELF1, CELF3, CELF5, CEP126, CHCHD10, CHD4, CHMP3, CHMP7, CHN1, CHST1, CIMIP2A, CIT, CKB, CKMT1A, CKMT1B, CLEC16A,
CLPTM1, CLSPN, CLVS1, CNR1, CNST, COBL, COCH, COG1, COPS7A, COQ2, CORO2B, COX4I1, COX7A2, COX7A2P2, CPNE5, CRACDL, CRCP, CRIP2, CTCF, CTNNA1, CTTNBP2, CTXN1, CUEDC2, CX3CL1, CYFIP2,
CYLD, CYP2S1, CYP46A1, DACH1, DAPK1, DBN1, DBP, DCAF6, DCLK1, DCLK2, DCLK3, DDIT3, DDIT4L, DDX24, DENND11, DEPTOR, DGKB, DGKH, DGKI, DGUOK, DIRAS2, DLG4, DLGAP2, DLGAP3, DMTF1,
DMTN, DNAH1, DNAI4, DNASE1, DOCK4, DPY19L3, DRD2, DSCC1, DUSP14, DYM, DYNLL1, EBNA1BP2, EEF1A2, EEPD1, EFCC1, EFNB3, EGR1, EGR3, EHMT2, EIF3K, ELAPOR1, ELMO1, ELMOD1, EML1, ENO2,
EPB41L1, EPYC, ERF, FAM110B, FAM13B, FAM163B, FBXL16, FBXL3, FFAR3, FGF14, FGF3, FGFR1OP2, FIG4, FILIP1, FKBP2, FKBP8, FLYWCH1, FMNL1, FN3K, FNBP1L, FOXO1, FOXP1, FRMPD4, FRRS1L, FST,
GABARAPL1, GABARAPL3, GABRD, GABRG3, GALNT17, GAREM1, GAS2L1, GAS7, GATAD2B, GBX1, GFOD1, GIT1, GJA5, GMPR, GNAL, GNAO1, GNB2, GNB5, GNG7, GPD1, GPM6B, GPR155, GPR158, GPR42, GPR6,
GPR83, GPR88, GPRIN3, GPX6, GRIA1, GRIK2, GRIN2A, GRIN2B, GRIPAP1, GRM4, GRM5, GSG1L, GSK3A, GSTM1, GSTM5, GUCY1A1, GUCY1B1, H1-2, H1-3, H2BC10, H2BC11, H2BC21, H2BC4, H2BC5, H2BC6,
H2BC7, H2BC8, HAGH, HAVCR1, HDAC11, HDLBP, HEBP1, HEY1, HIPK1, HIPK4, HLF, HNRNPC, HNRNPCL1, HNRNPCL2, HNRNPCL4, HNRNPM, HNRNPUL2, HOMER1, HPCA, HPCAL4, HRAS, HRH3, HRK, HTR1B, HTR1D,
IFI27, IFI27L1, IFI27L2, IFT57, IGSF11, IL17RC, INF2, INKA2, INPP4A, INPP5A, INPP5F, INPP5J, IQGAP2, ITGA5, ITGA9, ITGB1BP1, ITPKA, ITPR1, JAG1, JAKMIP1, JCAD, JPH3, JPH4, KARS1, KASH5,
KAZN, KCNAB1, KCNB1, KCND2, KCNH4, KCNIP2, KCNK2, KCNQ5, KCNT1, KCTD1, KCTD17, KDM3A, KDM3B, KDM4B, KIAA1217, KIAA1549L, KIF17, KIF20B, KITLG, KLC1, KLC3, KLF16, KLHL10, KLHL13, KLHL2,
KPNB1, KRT9, LCMT1, LDHB, LIN7B, LINGO3, LMO2, LPCAT4, LRRC7, LRRK2, LYNX1, LYNX1-SLURP2, LZTS3, MAFA, MAP2K1, MAP3K12, MAP6D1, MAPK1, MAPK4, MAPK8IP1, MAPRE2, MARK2, MAS1, MAST3, MATK,
MBNL2, ME2, MED25, MED27, MED9, MEF2D, MEIS2, MINK1, MKRN1, MKRN4P, MLF2, MMP17, MRAS, MRPL48, MRPS33, MRTFB, MTCH1, MTCL1, MTCL3, MYH7, MYL6, MYO18A, MYO3B, MYO5A, MYO5B,
MYT1L, NAPA, NCDN, NCKAP1, NDFIP2, NDUFB10, NDUFB7, NDUFS2, NDUFS3, NDUFS5, NDUFS7, NDUFS8, NECAB1, NECAB2, NETO2, NEURL4, NFE2L1, NFX1, NGEF, NHP2, NLGN1, NMNAT2, NNAT, NOLC1, NOMO1,
NOMO2, NOMO3, NPAS2, NPTN, NR3C1, NRGN, NRXN3, NSG1, NT5E, NUDC, NUDT3, NUTF2, OPN1LW, OPN1MW, OPN1MW2, OPN1MW3, OPRD1, OR2Y1, OSBPL8, OTUB1, PACS1, PARK7, PARP1, PCP4, PCP4L1,
PCSK2, PDE10A, PDE1B, PDE2A, PDE7B, PDE8A, PDE8B, PDP1, PDPK1, PDPK2P, PDXK, PEF1, PELI2, PENK, PEX16, PFN1, PGAM2, PGBD5, PGS1, PHACTR1, PHF24, PHYHIP, PIK3R4, PIN1, PKM,
PLCB1, PLD3, PLD5, PLK2, PLK5, PLVAP, PLXDC1, PMEPA1, PNISR, POLG, POLR1G, POP5, PPA1, PPME1, PPP1CA, PPP1R12C, PPP1R16B, PPP1R1A, PPP1R1B, PPP1R21, PPP1R37, PPP1R7, PPP1R8, PPP2R2A, PPP2R5A,
PPP2R5D, PPP3CA, PPP4R4, PPP6R1, PRDX5, PRKCB, PRKCE, PRKCI, PRKCZ, PRKD1, PRRT1, PRRT2, PSD, PSMA7, PSMD8, PTCD1, PTK2B, PTMS, PTPN11, PTPN5, PTPN7, PTPRM, PWWP2B, PXDN, RAB15,
RAB36, RAB5C, RAB6B, RABL6, RAD23A, RAD9A, RALY, RAMP1, RAP1GAP, RARB, RASD2, RASGEF1A, RASGRP1, RASGRP2, RASL11B, RBFOX1, RBM39, RCL1, RCN1, RERG, REXO1, RFC5, RFWD3, RGS10, RGS14,
RGS4, RGS7BP, RGS9, RHOBTB2, RIC8B, RILP, RILPL1, RIN1, RMND5B, RNF103-CHMP3, RNF34, RNF40, RNF6, ROGDI, RPRD1A, RPS19BP1, RPS6KA4, RPUSD1, RRAGD, RRP1, RRP7A, RRP7BP, RSPO1, RXRG, S100A10,
SAMD11, SCARB1, SCN2B, SCN4B, SCNM1, SCRN1, SEC14L1, SELENOM, SELENOW, SEMA7A, SEPTIN5, SERPINA9, SF3B2, SGPP2, SH2B1, SH2D5, SH3GLB2, SH3RF2, SHANK3, SHB, SHISA9, SIPA1L3, SIRT5, SLC23A4P, SLC24A2,
SLC2A13, SLC35F1, SLC41A1, SLC4A4, SLMAP, SMAD4, SMAP2, SMARCD1, SMARCD3, SMG5, SMIM35, SMURF1, SMYD5, SNCA, SNRNP70, SNRPA, SNW1, SORCS2, SOWAHA, SP2, SP9, SPATA2L, SPOCK3, SPRR1A, SPRR1B,
SPTB, SREBF2, SRPK1, SRRT, ST13, ST13P4, ST13P5, ST8SIA2, ST8SIA3, STK25, STK32A, STMN4, STRN4, SUCLG1, SUPT4H1, SYBU, SYNDIG1, SYNDIG1L, SYNGAP1, SYNPO, SYNPO2, SYTL5, TACC1, TBC1D10A, TBC1D8,
TCAF1, TCEAL3, TCEAL5, TCF7, TCOF1, TDRD7, TECPR1, TEF, TESC, TESK1, TGFA, THAP1, THPO, THRA, TIAM2, TIMM13, TLE5, TLN2, TMEM158, TMPRSS6, TOR1A, TPM2, TRIM62, TRIM9, TSPAN7,
TSPYL1, TSPYL6, TTC12, TTC3, TTL, TUBA4A, TUSC3, U2AF2, UBA52, UBALD1, UBE2G2, UBL3, UBQLN1, UBQLN4, UBTF, UBXN6, UPB1, UPF1, UPF2, UQCR11, USP5, UTRN, VAT1L, VMP1, VRK1,
VTI1B, WASF1, WIPF2, WIPF3, WNT8B, XXYLT1, YARS1, YBX1, YPEL2, YPEL5, ZBTB17, ZC3H12D, ZCWPW1, ZFYVE28, ZMYM3, ZMYND8, ZNF236, ZNF385B, ZNF467, ZNF804A, ZNFX1, ZRANB2, ZSCAN26, ZSWIM4, ZSWIM5

Study: PMID:32681824
